# BIBX-1382

Organism: Homo sapiens
Source: Enrichr library LINCS L1000 Chem Pert Consensus Sigs
Set type: genes differentially expressed after treatment with a drug or compound
Resource: https://maayanlab.cloud/sigcom-lincs/#/Download

Up-regulated or higher (248):
FADS1, MINPP1, CLEC2B, FAM117A, MGAT4B, HMGN3, MFAP5, IL6R, TMEM97, MVD, PRSS8, PEG10, IMPA2, PERP, EXT1, CLN3, ZSCAN31, LGR4, TCEAL9, ABHD4, PIP5K1B, PHACTR2, AMDHD2, PDZD2, DNAJB1,
BLVRB, SCNN1A, TNFSF10, DEFB1, INSIG1, KLK6, TFEC, PIEZO1, MSMO1, AHNAK2, MCOLN1, GAS1, COG7, JCHAIN, TBC1D17, TMEM135, KRT14, KLHL3, ERG28, STON1, LRRC15, MGST2, DCK, CCN3, SQLE,
LAPTM4B, NUPR1, MSMB, MAFB, GPNMB, GAS6, TM7SF2, LGALS2, DEPP1, WT1, SMAD6, MYO1D, DPYD, GLUL, NMNAT2, NSDHL, ZBED8, MUC16, TSPAN8, HMGCS1, MSLN, COBLL1, UBL3, LDLR, ST6GALNAC5,
MEIS1, PCBP2, FASN, CRABP2, G6PD, CLU, DCAF6, HMGCR, INSM1, FADS2, CYP4B1, COL10A1, SPTSSA, GNPTAB, BCAM, IKZF1, ALDH3A1, ERBB2, TIA1, KLK10, RARRES2, JUP, IDI1, SOD2, PPOX,
CITED2, DAZAP2, CTNND1, SELENOP, SREBF1, C1RL, PNRC1, LUM, QPRT, HAUS4, PCYT2, DAPK1, LSS, MAP7, IL18, ASF1A, CXCL10, ELOVL6, GBP1, SYNE2, S100A14, FDPS, AKR1C2, SORT1, TNFSF4,
IDH1, SREBF2, SLPI, NEU1, GOLPH3, SMPDL3A, AQP3, SNAI2, VLDLR, NEFH, ZNF706, CSTA, KRT17, LXN, KLK5, MDFIC, CP, KYNU, ERBB3, ACAT2, TBXA2R, SDC1, RBM3, TFDP2, RAB5B,
ORAI3, PRSS21, ITM2B, LPAR6, ADI1, KLK11, EFNA1, CTSK, TSC22D3, NOX4, CFB, CXCL11, GCH1, OPN3, MYB, DEPTOR, AKR1C3, SLC25A1, LPIN1, GNA11, FDFT1, TMEM259, DNASE2, SCD, PELI2,
SMCO4, PANK3, ARHGEF3, TSPAN15, CTSA, SC5D, PTGER4, HNMT, PDGFRL, DCAF8, HSD17B11, TARBP1, TRIM16, VCAM1, TRIM29, EBP, TSPYL4, FGG, SLC2A4RG, CYP51A1, GSTA1, LAP3, CD46, NSG1, CASD1,
ASB9, ROBO1, DHCR7, KLK8, CXCL9, HSPB1, PIR, MUC1, SGMS1, SLC38A6, TAX1BP3, CD69, UBE2M, NPC2, PRCC, SH3GLB2, TLE5, KLHDC3, SRD5A1, DCN, SIRT3, CARHSP1, ASPN, TAGLN2, CTSD,
GNAS, GANAB, PIM1, GPX3, RPS5, TMT1A, TOX, CALML5, ACLY, CAPN1, TM4SF1, VAT1, CPE, PCP4, HCFC1R1, CXCL13, DHCR24, SMAD1, STK26, HSD17B7, CDKN2C, G3BP1, HDHD3

Down-regulated or lower (248):
ACTG2, ACTN2, ADAM19, ADAMTS1, AGR2, AK1, AKAP12, ALCAM, ALDH1A2, ALDH1A3, ALOX5AP, ANGPTL4, ANKRD11, ANO1, ANXA5, APMAP, APOLD1, AREG, ARPC5L, ASNS, ATP1A2, AUTS2, AXL, BAG3, BDNF,
BIN1, C2CD2, CA12, CA2, CAMP, CAPN6, CCL20, CCN1, CDCP1, CHD1, COL4A1, COLGALT2, COTL1, CSGALNACT2, CTSZ, CX3CR1, CXCL8, DCBLD2, DDAH1, DDX10, DDX21, DEFA4, DHDDS, DIRAS3, DKK1,
DLC1, DNAJC10, DNMBP, DUSP4, DUSP6, EBNA1BP2, ECI2, EDN3, EGR1, EGR2, EGR3, EHD4, EIF5B, EMP1, EMX2, EPHA4, EPS8, EREG, ESR1, ETS1, F2RL1, F3, FABP4, FABP5, FBN2,
FGF2, FJX1, FKBP11, FLNC, FOSL1, FXYD5, G0S2, GAD1, GALNT12, GDF15, GLIPR1, GPER1, GPRC5A, GRB14, GTPBP4, HBB, HBEGF, HEATR1, HK2, HOMER1, IER2, IER3, IGF2BP3, IMPDH1, IRF8,
IRS1, ITGA6, KCNJ15, LAMA3, LAMC2, LAPTM5, LAT2, LGALS1, LIF, LOXL2, LPL, LPXN, LRP4, LRRC47, LRRC59, LRRFIP1, LRRN3, LYN, MALL, MAOA, MAP4K4, MAPK13, MEF2C, MET, MFHAS1,
MGLL, MGP, MKNK2, MMP9, MS4A1, MSANTD2, MT1E, MT1M, MT1X, MT3, MTCL1, MX1, MYBPC1, MYL1, MYL2, MYO1B, NAMPT, NAV3, NCAN, NETO2, NFATC3, NLRP2, NOLC1, NPRL2, NR4A2,
NRIP3, NT5E, NTRK2, NUP58, ODC1, OPHN1, PAMR1, PAX5, PCDH9, PDGFA, PDZK1, PER2, PFKFB3, PHLDA1, PHLDA2, PLAT, PLAUR, PLBD1, PLS1, PNP, POLR3G, PPARG, PPIG, PRDX2, PRRG1,
PSAT1, PTPRE, PTX3, PUDP, RAMP1, RBBP8, RBP1, RCAN1, RGCC, RGS10, RUBCNL, S100A12, SACS, SATB2, SCD5, SCGB1D2, SCGB2A1, SCGB2A2, SCUBE2, SEC62, SEMA3A, SERPINA1, SERPINA3, SERPINE1, SFRP1,
SH2B3, SLC20A1, SLC35F2, SLC39A6, SLC39A8, SLC4A4, SMAD3, SMURF2, SPRY4, SRPRA, SRPRB, SRPX, SRPX2, SSB, ST14, STC1, STC2, STEAP1, STIMATE, STK17A, SYNM, TCL1A, TCN1, TCTN2, TFF1,
TFF3, TFPI2, TGFA, TGFBI, THBS4, TNC, TNFRSF10B, TNFRSF1B, TNNC1, TP53BP2, TPBG, TRHDE, TSPAN1, TSPAN5, TUBB2A, TUBB2B, TYROBP, UGCG, VPREB3, VWF, WIF1, ZBTB18, ZNF423
